CPC005 PC3 24H-trichostatin a-10.0
Homo sapiens, Enrichr library LINCS L1000 Chem Pert

Set type: genes differentially expressed after treatment with a drug or compound
Resource: https://clue.io/

Up-regulated or higher (238):
A4GALT, ABCC6, ABRAXAS2, ACAT2, ACKR4, ACO2, ACOT9, ACOX1, ACRV1, ACSBG2, ADD3, ADH5, ADIPOR1, ADRA2A, AHCYL2, AK2, AKAP17A, AKAP8L, AKAP9, AKR1C2, AKR1C3, ALDH1B1, ALPI, AMDHD2, ANGEL2,
ANGPTL2, ANXA2, AP1S1, AP1S2, AP3D1, APMAP, APOA1, APOE, ARHGAP11A, ARHGAP28, ARHGEF18, ARID1A, ARL4C, ARNT, ASIP, ASS1, ATP6AP2, ATP6V0A2, ATXN2L, BAP1, BATF, BCL7A, BCL7C, BEST2, BHMT2,
BIN3, BMP15, BRCA2, C11orf71, C1orf116, C1QA, CA12, CA4, CA5BP1, CACNA1D, CACNA1F, CBFA2T2, CCDC59, CCDC86, CCKBR, CCNA1, CCNA2, CCND1, CCND2, CCT6A, CD58, CDK10, CDK13, CDKN2A, CDS2,
CEACAM1, CFH, CHERP, CHMP4A, CHRD, CHRDL1, CLCN7, CLDN18, CLPX, CMPK1, COG4, COL1A1, COL6A3, COPS7B, COPS8, COPZ2, CPNE3, CR1, CREG1, CRH, CXCL3, CXCL5, CYP11A1, CYP1B1, CYP2A7,
DCTD, DDX52, DENND2D, DGCR8, DHRS12, DICER1, DMTN, DNMT3L, DPM2, DPM3, DR1, DSC3, DSG2, DST, DSTNP2, DYRK2, ECEL1, EDA, EI24, ELK1, EP400, EPB41L1, EPOR, ERBB3, ETV5,
FAM174C, FAM234B, FAS, FBL, FBXO24, FNDC4, FOSL2, FOXC2, FSHB, GADD45A, GALK2, GGA2, GHR, GNAI3, GNB5, GNG12, GNL3L, GOLGA1, GP9, GRK6, GSC2, GTF2E2, H2AX, H2AZ2, H2BC4,
HAB1, HDAC6, HIGD1B, HIGD2A, HLA-DRA, HSP90AA1, HSPH1, IGFBP1, IGHM, INPP1, IPO13, ITGB4, KCTD14, KDM6A, KIF18B, KPNA6, LAMA3, LAP3, LINC00115, MAP3K4, MEIS3P1, MELK, MPIG6B, MRPS12, MTF2,
MXI1, NAXD, NBR1, NEU2, NFIB, NFKB2, NOP14-AS1, NOTCH1, NPAS2, NPM1, NSG2, ODR4, OGFOD3, OGFRL1, PAGR1, PCGF3, PDE3B, PGM1, PIN1P1, PLPBP, PMVK, PNKP, PNP, PPP1R3D, PPP2R5D,
PPP6R1, PRCP, PRDX6, PROS1, PTK2B, PTPRF, PYY, RAB3GAP2, RAD50, RAP2A, RASA1, REX1BD, RUFY3, SEPTIN6, SLC25A14, SLC2A6, SLC5A6, SPP1, SRCAP, SZRD1, TAF1A, TAF7L, TCP11L1, THAP12, TMEM230,
TMEM97, UBQLN2, UGGT1, VCAM1, VWA7, WIPI1, ZNF586, ZNF813, ZNF814, ZNF816, ZNF91, ZWILCH, ZWINT

Down-regulated or lower (280):
AASDHPPT, ABHD6, ACSBG1, ACSF2, ACTN4, ACTR2, ACTR5, ACVR1, ADAT1, ADCY1, ADD3, ADSL, AGER, AHNAK, AK2, AKAP13, AKT3, ALDH3B1, ALDH9A1, ALDOA, ALG12, ALMS1, ALOX5AP, ALX3, AMD1,
AMH, AMIGO2, AMMECR1, ANKRD12, ANKRD27, AP1M2, APAF1, APPBP2, ARHGAP25, ARHGAP32, ARHGEF40, ARID4B, ARL3, ARMC8, ASB1, ASCL3, ASGR1, ASIC2, ASMT, ATP2A3, ATP6V0B, ATP6V0E1, ATP6V1A, ATP6V1D, ATXN3,
AURKA, AXIN1, B3GALT1, BBIP1, BBS4, BCL2L10, BHLHE40, BICD2, BLCAP, BLK, BMP4, BMP5, BMP7, BOP1, BPHL, BRF2, BTN3A1, BUB1, C1orf56, C2CD2, CACNB1, CAD, CALML3, CALY, CAMK2G,
CAPN3, CASP10, CBX3, CCHCR1, CCL11, CCL5, CD209, CD47, CD52, CD84, CDC14B, CDC16, CDH10, CDH11, CDH18, CDK5RAP3, CDKL5, CDKN1C, CDV3, CENPE, CENPM, CES3, CHCHD7, CHD3, CHL1,
CHRNG, CIRBP, CLEC1B, CLEC4M, CLOCK, CLTB, CNOT7, COL10A1, COL4A6, COL5A1, COMMD4, COMMD8, COMT, CREB1, CROCC, CROCCP3, CRY2, CRYZ, CSPG5, CTAG2, CTSE, CYP1A1, CYP2A7P1, DAXX, DBP,
DCAF6, DCAF7, DCK, DDX18, DDX4, DDX43, DEGS1, DENR, DICER1, DIMT1, DKK3, DMAC2L, DSP, EED, EHBP1, EHMT1, EIF3M, EIF4G1, ELF4, ELK4, EML3, EPHA4, EPHB1, EPHB6, EPRS1,
ETFB, EVI2B, EXOSC2, EXOSC4, EYA2, FAM13A, FBLN1, FBLN2, FBXW4P1, FDFT1, FERMT2, FEV, FGF18, FHL1, FKBP1A, FOSL1, FOXD2, FRAT2, FTSJ1, FUBP1, FXYD7, FZD1, GABRP, GABRR2, GAP43,
GAPDH, GAS2, GFI1B, GK, GLOD4, GMIP, GNAT3, GORASP2, GPATCH3, GPR161, GPR65, GRAMD1B, GTF2A1, H2AC8, H2BC8, HCN2, HK2, HLA-DMA, HLF, HLTF, HNRNPH2, HNRNPH3, HOMER3, HRC, HROB,
HS6ST1, IFNA14, IFT81, IL1A, ILK, JPT2, KIF14, KNG1, KNL1, LINC00574, LINC01558, LINC01565, LSR, LYRM1, MAPKAPK2, MMP16, MVB12B, MYBL2, MYL9, MYO1F, NALF2, NENF, NIPSNAP1, NPRL3, NR3C1,
NUDT21, NUP133, NUS1P3, NUSAP1, OXCT1, PCM1, PLEKHH3, POLD4, POLR1HASP, PPAN, PPP2R5D, PSG6, PSME2, PTPRC, RAC2, RECK, RFX5, RITA1, RLBP1, RPN1, RRN3P1, RUVBL1, SCRN1, SH3BP5, SLC25A46,
SMAD3, STAT5B, TBC1D1, TCERG1, TIMM17B, TIMM9, TJAP1, TMCO1, TOP2A, TPI1, TRAPPC6A, TUBB6, UBE2L6, UGDH, USP7, UTP25, VPS72, ZC2HC1C, ZNF839, ZNF84, ZNF93, ZNHIT1, ZNRF4, ZP2, ZPBP,
ZRSR2, ZSCAN12, ZSCAN16, ZYX, ZZEF1
